# CPC017 A549 24H-clemastine fumarate-10.0

Organism: Homo sapiens
Source: Enrichr library LINCS L1000 Chem Pert
Set type: genes differentially expressed after treatment with a drug or compound
Resource: https://clue.io/

Up-regulated or higher (58):
- AAK1 (AP2 associated kinase 1)
- ABL1 (ABL proto-oncogene 1, non-receptor tyrosine kinase)
- ADGRE5 (adhesion G protein-coupled receptor E5)
- AGPAT5 (1-acylglycerol-3-phosphate O-acyltransferase 5)
- AGRN (agrin)
- ALDOC (aldolase, fructose-bisphosphate C)
- AMZ2 (archaelysin family metallopeptidase 2)
- ARHGAP28 (Rho GTPase activating protein 28)
- ATP2A3 (ATPase sarcoplasmic/endoplasmic reticulum Ca2+ transporting 3)
- BATF (basic leucine zipper ATF-like transcription factor)
- BHMT2 (betaine--homocysteine S-methyltransferase 2)
- BMP3 (bone morphogenetic protein 3)
- BTD (biotinidase)
- CA12 (carbonic anhydrase 12)
- CBFA2T2 (CBFA2/RUNX1 partner transcriptional co-repressor 2)
- CCL8 (C-C motif chemokine ligand 8)
- CD3G (CD3 gamma subunit of T-cell receptor complex)
- CDC42 (cell division cycle 42)
- CDK2 (cyclin dependent kinase 2)
- CFAP45 (cilia and flagella associated protein 45)
- CHRDL1 (chordin like 1)
- CIZ1 (CDKN1A interacting zinc finger protein 1)
- CLCN7 (Cl-/H+ antiporter 7)
- CLTA (clathrin light chain A)
- CNOT6 (CCR4-NOT transcription complex subunit 6)
- DEXI (Dexi homolog)
- DKFZP434A062 (uncharacterized LOC26102)
- DLGAP1 (DLG associated protein 1)
- DNAJC9 (DnaJ heat shock protein family (Hsp40) member C9)
- DNTTIP2 (deoxynucleotidyltransferase terminal interacting protein 2)
- DSG2 (desmoglein 2)
- EIF2B3 (eukaryotic translation initiation factor 2B subunit gamma)
- EP400 (E1A binding protein p400)
- FMO2 (flavin containing dimethylaniline monoxygenase 2)
- GHR (growth hormone receptor)
- GMNN (geminin DNA replication inhibitor)
- GNB5 (G protein subunit beta 5)
- GNG5 (G protein subunit gamma 5)
- GNPAT (glyceronephosphate O-acyltransferase)
- GUCY1B1 (guanylate cyclase 1 soluble subunit beta 1)
- GUCY1B2 (guanylate cyclase 1 soluble subunit beta 2 (pseudogene))
- KAZALD1 (Kazal type serine peptidase inhibitor domain 1)
- LGALS8 (galectin 8)
- LRRC15 (leucine rich repeat containing 15)
- NAXD (NAD(P)HX dehydratase)
- NOTCH1 (notch receptor 1)
- NRF1 (nuclear respiratory factor 1)
- PGRMC1 (progesterone receptor membrane component 1)
- PKP3 (plakophilin 3)
- SEC61A2 (SEC61 translocon subunit alpha 2)
- SGF29 (SAGA complex associated factor 29)
- SLC37A4 (solute carrier family 37 member 4)
- STX1A (syntaxin 1A)
- SYT1 (synaptotagmin 1)
- SYT11 (synaptotagmin 11)
- TP53BP1 (tumor protein p53 binding protein 1)
- ZWINT (ZW10 interacting kinetochore protein)
- ZXDB (zinc finger X-linked duplicated B)

Down-regulated or lower (21):
AAGAB, ALG12, ANGPT2, APOD, ARHGAP28, ASH1L, ASPN, BRCA2, BRD4, CYP51A1, FSD1, GAPDH, MARS1, PRPF18, RAB27A, RRP1B, TCEAL4, TM4SF1, TNFRSF4, TOMM70, UBR7
